Organism: Homo sapiens
Source: Harmonizome dataset Tahoe Therapeutics Tahoe 100M Perturbation Atlas
Set type: drug perturbation
Association: gene-drug perturbation associations by differential expression of gene following drug perturbation
Measurement: gene expression by RNA-seq

Increased expression (100):
- HSP90AB1 (heat shock protein 90 alpha family class B member 1)
- ERRFI1 (ERBB receptor feedback inhibitor 1)
- TXNRD1 (thioredoxin reductase 1)
- NPM1 (nucleophosmin 1)
- HSP90AA1 (heat shock protein 90 alpha family class A member 1)
- HSPA8 (heat shock protein family A (Hsp70) member 8)
- RAI1 (retinoic acid induced 1)
- GPRC5A (G protein-coupled receptor class C group 5 member A)
- KTN1 (kinectin 1)
- EZR (ezrin)
- CENPF (centromere protein F)
- SET (SET nuclear proto-oncogene)
- TRIP12 (thyroid hormone receptor interactor 12)
- TM4SF1 (transmembrane 4 L six family member 1)
- HNRNPA2B1 (heterogeneous nuclear ribonucleoprotein A2/B1)
- ZFP36L1 (ZFP36 like 1 zinc finger CCCH-type)
- PTMA (prothymosin alpha)
- MKI67 (marker of proliferation Ki-67)
- RPS3 (ribosomal protein S3)
- ZMYND8 (zinc finger MYND-type containing 8)
- MACF1 (microtubule actin crosslinking factor 1)
- DYNC1H1 (dynein cytoplasmic 1 heavy chain 1)
- MYH9 (myosin heavy chain 9)
- TMSB4X (thymosin beta 4 X-linked)
- RTN4 (reticulon 4)
- IGF2BP3 (insulin like growth factor 2 mRNA binding protein 3)
- TMEM41B (transmembrane protein 41B)
- UACA (uveal autoantigen with coiled-coil domains and ankyrin repeats)
- RPS6 (ribosomal protein S6)
- HSPD1 (heat shock protein family D (Hsp60) member 1)
- EIF3A (eukaryotic translation initiation factor 3 subunit A)
- SLC4A7 (solute carrier family 4 member 7)
- HNRNPU (heterogeneous nuclear ribonucleoprotein U)
- UPP1 (uridine phosphorylase 1)
- SCD (stearoyl-CoA desaturase)
- PRRC2C (proline rich coiled-coil 2C)
- SLC20A1 (solute carrier family 20 member 1)
- BIRC2 (baculoviral IAP repeat containing 2)
- CNBP (CCHC-type zinc finger nucleic acid binding protein)
- MSN (moesin)
- SRRM2 (serine/arginine repetitive matrix 2)
- TAPBP (TAP binding protein)
- ADAM17 (ADAM metallopeptidase domain 17)
- RGS4 (regulator of G protein signaling 4)
- ZEB1 (zinc finger E-box binding homeobox 1)
- ARHGAP5 (Rho GTPase activating protein 5)
- WWTR1 (WW domain containing transcription regulator 1)
- TPM3 (tropomyosin 3)
- PRKDC (protein kinase, DNA-activated, catalytic subunit)
- CXCL8 (C-X-C motif chemokine ligand 8)
- PHLDB2 (pleckstrin homology like domain family B member 2)
- HSPA4 (heat shock protein family A (Hsp70) member 4)
- CEP170 (centrosomal protein 170)
- SYNCRIP (synaptotagmin binding cytoplasmic RNA interacting protein)
- FLNB (filamin B)
- DNAJC5 (DnaJ heat shock protein family (Hsp40) member C5)
- KLF6 (KLF transcription factor 6)
- HSPA9 (heat shock protein family A (Hsp70) member 9)
- BCAR3 (BCAR3 adaptor protein, NSP family member)
- GPAT3 (glycerol-3-phosphate acyltransferase 3)
- YBX3 (Y-box binding protein 3)
- ANXA1 (annexin A1)
- CLTC (clathrin heavy chain)
- HADHA (hydroxyacyl-CoA dehydrogenase trifunctional multienzyme complex subunit alpha)
- NAMPT (nicotinamide phosphoribosyltransferase)
- AHNAK (AHNAK nucleoprotein)
- PPP2R2A (protein phosphatase 2 regulatory subunit Balpha)
- RACK1 (receptor for activated C kinase 1)
- CKAP5 (cytoskeleton associated protein 5)
- BHLHE40 (basic helix-loop-helix family member e40)
- TOP2A (DNA topoisomerase II alpha)
- YWHAG (tyrosine 3-monooxygenase/tryptophan 5-monooxygenase activation protein gamma)
- UBXN4 (UBX domain protein 4)
- TPM4 (tropomyosin 4)
- RB1CC1 (RB1 inducible coiled-coil 1)
- EREG (epiregulin)
- EIF4G2 (eukaryotic translation initiation factor 4 gamma 2)
- BZW1 (basic leucine zipper and W2 domains 1)
- YWHAE (tyrosine 3-monooxygenase/tryptophan 5-monooxygenase activation protein epsilon)
- EMP1 (epithelial membrane protein 1)
- KIF5B (kinesin family member 5B)
- AREG (amphiregulin)
- EIF4G1 (eukaryotic translation initiation factor 4 gamma 1)
- EPRS1 (glutamyl-prolyl-tRNA synthetase 1)
- ATP2B4 (ATPase plasma membrane Ca2+ transporting 4)
- SRGN (serglycin)
- CSDE1 (cold shock domain containing E1)
- BRD4 (bromodomain containing 4)
- KMT2E (lysine methyltransferase 2E (inactive))
- PAPOLA (poly(A) polymerase alpha)
- CAPZA1 (capping actin protein of muscle Z-line subunit alpha 1)
- YEATS2 (YEATS domain containing 2)
- RERE (arginine-glutamic acid dipeptide repeats)
- ECPAS (Ecm29 proteasome adaptor and scaffold)
- ARRDC3 (arrestin domain containing 3)
- BNIP3L (BCL2 interacting protein 3 like)
- ASAP2 (ArfGAP with SH3 domain, ankyrin repeat and PH domain 2)
- GIGYF2 (GRB10 interacting GYF protein 2)
- HNRNPK (heterogeneous nuclear ribonucleoprotein K)
- ANGPTL4 (angiopoietin like 4)

Decreased expression (100):
GAPDH, HSP90B1, NFAT5, TP63, CADM2, ERO1A, TMSB10, CD44, IMMP2L, ZDHHC14, SP100, HMGA1, CSMD3, GBE1, P4HB, HLA-B, PARP14, EPHA4, WARS1, TNS3, RAB7A, SEMA3C, WSB1, NEK10, PRELID2,
DPYD, INTS6, PLSCR1, ZSWIM6, ARIH1, EGR1, HSPA5, GNB1, TMEM123, MYOF, DDX60L, RIGI, GNPDA1, RPS24, HDAC9, SEMA3A, TSC22D2, PHLDA1, AEBP2, IARS1, EGFR, DLG1, GNAS, MCTP1, IFIH1,
EEF2, RPLP1, CFLAR, FOXK1, RNF213, ABTB2, TXNIP, VDAC1, FTH1, ACTG1, ZNF207, LOC112694756, RPS20, EHBP1, VIM, ENO2, POLR2A, TFRC, PDIA3, SLCO1B3-SLCO1B7, CALR, PKM, NCEH1, ARF1, TPT1,
RBPJ, SPDYA, SLC39A10, HERPUD1, LPP, S100A10, DTX3L, NUFIP2, RPL28, LRRC49, KDM4B, LMAN1, SPAG9, EIF2S3, IFRD1, GNGT1, CFAP299, STAT1, ANXA2, NDRG1, HELZ2, GLS2, IFIT2, CLIP2, HERC4

Gene set: Ixazomib citrate_MIA PaCa-2
Ixazomib citrate perturbation in MIA PaCa-2 cell line (Tahoe Therapeutics)
